CRCGN017_MCF10A.WT.HP_24H:O19
Homo sapiens, Harmonizome dataset Carcinogenome Chemical Perturbation Carcinogenicity Signatures

1-naphthylamine 102.67 um perturbation at 24 h in MCF10A.WT.HP (Carcinogenome)

Set type: small molecule perturbation
Association: gene-small molecule perturbation associations by differential expression of gene following small molecule perturbation
Measurement: gene expression by L1000 assay

Increased expression (1000):
COMP, COL11A1, CNPY3, C5, TRIM13, OPRK1, ZNF280B, PROS1, GSTM2, FCHO1, GHR, NFKBIE, MYL9, PDGFRL, WIF1, ZNF350, MMP2, COL8A2, TGFB3, TPO, RFPL3, MEF2C, RBPJL, LDOC1, OBP2B,
TAF11, USP6NL, ZNF85, DGKB, OPN1MW3, TRIM11, CNGB3, CILP, RFPL2, CLDN4, RLN2, ISOC1, NID2, GOLGA8F, ZNF506, CD300C, CNPY3-GNMT, PARM1, TRIM46, CPED1, IGSF1, PDE6B, RYR2, RRH, HUNK,
NMBR, TRAPPC11, KCNAB1, AMELY, MAGEA8, PLSCR1, KLK2, KRABD4, ACSM3, ADAM9, IFNA6, UNC13A, TCP10L, COL14A1, GUCY1B1, AOC2, TAS2R4, KCNJ4, TG, ELF2, IL7, USP27X, CPLX2, LIN7B, MATN3,
ZNF613, SSBP2, SLC9A2, OMD, RLN1, EFR3B, WRNIP1, ZNF154, SLC6A5, MYH3, COL5A2, KERA, GPR22, CACNB4, AIRIM, MYOM2, CAMK1G, FGF22, KISS1, KRT32, GLI2, DNAJB14, ZNF76, BRS3, INSL3,
MMP27, OLFML1, MAGEL2, SLC30A10, NUDT11, IKZF4, CNTNAP3B, MAPK10, HS3ST3B1, KIF26B, TCEANC2, GRIN2B, NFE2L3, KCNA4, HYOU1, HTR2C, GATA3, DCAF13, NOL10, ACAA1, RGSL1, ARHGAP15, NAP1L2, IL36A, TNMD,
PDE10A, SIDT1, JCHAIN, TSHR, GOLGA6B, MAMLD1, SLC26A4, PHF13, ADCY10, ASGR1, ADCYAP1R1, GCNT2, CMTR1, MROH7, ZNF813, ANKS1B, TSPAN2, UPK3A, TSHB, NEB, PLSCR2, CAMKV, CNKSR2, NACA2, ZNF667,
OSGIN1, NELL1, MMAB, TAAR2, IFT74, GPR50, PPP1R14D, HTR1B, TAF2, SCN9A, SPAM1, VN1R1, GALR3, FBXO3, RHOBTB1, ZMYM6, DPYD, HHIPL2, PPEF1, SLC17A2, CNNM1, CFAP69, CSGALNACT2, DGKI, NUDT19,
GPR6, YIPF4, MPPED2, KCNC3, PDE12, PRR14L, CDADC1, CHRND, GRK3, ZNF74, TMA16, TDRKH, MTMR7, KRT38, GHRH, FUBP3, ZNF701, RSAD2, RSPH6A, ACVRL1, ASPN, GZMA, LYN, ZPBP, CTAGE1,
GPR132, APOBR, TRHR, OCM2, ZNF518A, UPK1A, GRM2, TSKS, ZNF8, MYH8, LMAN1L, SLC30A4, MMP23B, NUP153, GRIN2A, GABRG2, NOSIP, GPRASP1, ZNF257, CITED1, VPS41, PARP11, RNF17, SEMA3E, CD2AP,
PHAF1, E2F8, MTSS2, NOX4, HTR1E, GABRA4, CPA4, GNAI1, CA7, SCNN1D, ZNF235, SCN3A, ZNF132, OR3A1, SCN3B, FAM8A1, TULP2, GPR63, PRLR, OVOL3, GPR65, DRD1, PLAAT4, NME8, ADAMTS6,
OR10H1, SERPINF1, KIT, TEX13A, DUSP21, PTGDR2, GP5, APOE, TAS2R3, N4BP2L1, PRH1-TAS2R14, FSHR, GHSR, A2M, PKDREJ, ZBP1, LILRA1, NXF3, ZFR2, UGDH, MS4A5, PMFBP1, NKX6-1, IMPG1, OR12D2,
MKRN3, CALY, DDX60, ZNF589, IGSF6, TEC, NECAB2, PRND, RPE65, STYK1, TDRD12, AQP8, ZNF529, IFNW1, CNGA1, CMKLR1, KMT2D, RAB40A, KCNA3, ZBTB7C, PCDH11X, TMEM109, NPAP1, H2BC6, NIPSNAP3B,
MS4A2, MYO3A, RTN2, IFT140, PRKG2, GRIA3, TRPV2, MGAT4C, OTOR, CHRFAM7A, FN3K, VSX1, LRIG2, MYBPH, SCARF1, SLITRK2, KCNJ2, ZNF471, EYA3, PLA2G12A, AOAH, OR2W1, HIVEP1, ST3GAL5, ZNF669,
ZNF606, STXBP3, GBX2, PDE1C, GTPBP10, LINC02854, DDX4, SSX1, TTF2, SLC24A4, RNF170, HHEX, PILRA, ZNF804A, ZNF155, RPGRIP1, MORC3, CISD1, CYP7B1, PPIAL4H, ADGRA2, EMC10, ARID3A, TAS2R8, GPR21,
GOLGA8N, IAPP, DPP4, YPEL1, CCR9, PRKCQ, TAS2R13, GABRG3, PDYN, GABRD, AGL, PDGFD, TEX12, FAM124B, TNNC2, ZNF280A, HCRTR1, HERC3, UNC5C, ACKR2, OR2B6, ZNF585B, THRB, GRM6, KIAA0319,
BMP8A, ZNF135, GSAP, OR7A17, PLCH1, PCYT1B, PAK1IP1, NALF2, SACM1L, GPR32, LGALS12, FAM135A, TNFAIP6, B4GALNT1, TRPV5, LRRC15, ENTPD2, ZNF223, UCP1, FGF23, GGTLC1, ATG10, CETN1, RIT2, ZNF253,
EPB41L5, CCDC144A, SMURF2, SOX14, OR7E24, SPACA1, SCN2B, SCT, GRAP2, COL11A2, ZNF544, CYLC2, CD300A, UFL1, ZNF639, HEYL, WDR7, GPR25, ARPP21, CASD1, PSG11, DLGAP2, CD101, HPCA, GABRB3,
TRIM49B, BRDT, SNX7, YARS2, MYBPC2, KLF8, KCTD13, HPGDS, PPM1B, SLC25A13, MBL2, BEAN1, MARCHF1, TESK2, ODAD2, PPP2R5E, INHBC, GTF2IRD2B, AKAP5, ICAM1, PLXNC1, AMBN, POU1F1, OPN1SW, DTNB,
EXOC6B, OR7C1, PLAAT2, AGK, IKZF2, CRYGA, ATP6V0A1, PDE1B, NEMF, OR51E2, GPATCH2L, PTPN22, ST3GAL1, ADM2, VPS53, MPIG6B, GJA9, CHRNE, SIGLEC6, ZNF562, ADGRL2, HTR6, FOXE3, TLR1, PPP1R9A,
XIAP, SSX3, PRDM9, CHRNA1, KRTAP9-9, ERV3-1-ZNF117, IFNA16, ZBTB3, APAF1, HDAC9, MYF6, TSBP1, PSMA2, UBE2D1, ZNF93, BICRAL, SMG1, ANKRD11, CALCR, COQ8B, ZNF442, GRM5, ADAM30, ADGRF1, CHRNG,
MMP13, GUCY1A2, KCNA1, HSD17B6, CXCR4, SLC25A30, TRIM49D2, KCNH1, HRH2, MPP2, MAP9, ZNF273, TAS2R9, ARG2, RDH8, ATP1B4, ITGA4, HESX1, ZNF571, ZNF37A, ZNF549, CMA1, OR1E2, AIPL1, BMP4,
CCL2, EMILIN2, TBX1, ZNF280D, PAX8, KLHL2, ZNF492, PAX4, ZFP91, HGSNAT, OR5I1, CD84, CCT8L2, LRTM1, VSIG2, DHRS2, ATP2C1, CCL16, SLC52A1, TESPA1, TLR7, ANGPTL2, TAS2R7, MAGEC3, EPPIN,
STON1-GTF2A1L, CYP46A1, BIRC7, PVRIG, ABCF1, SLITRK3, NOVA2, STMN3, TFDP3, IFNA5, WNT3, PRIM2, MC3R, ONECUT1, TVP23B, SPATA31A3, RAD51AP1, TBL1Y, ADAM18, MYF5, GUCA2B, MS4A12, RNF128, CABP2, BUB1B,
TRPC5, PCDHGA8, SNAP91, CDK3, CGRRF1, GPER1, COL15A1, ZNF749, PDHX, TBX4, TIGD6, PANX1, CYP2E1, GIPR, S100A5, PRKACG, PRKCG, RNF19B, ECHDC2, SLC4A5, SPATA31C1, GABRB2, FRMD1, MAGIX, ZNF550,
HSPB3, MFF, NAP1L3, LOC100996750, OPRD1, CCR8, CYP4F8, JAK2, CEP164, SENP6, DENND4A, KLKB1, MGAM2, IMPG2, ENPP1, SLC22A13, E4F1, ANO3, RAVER2, NEURL1, GFRA4, DOP1B, COL1A2, CD69, CKM,
RGS16, NR0B1, CD160, ETV3, ASGR2, CHD6, ADAM20, EGFL6, DMAP1, PDLIM3, ASIC3, PCSK2, SLC26A1, ADAMTSL4, G6PC2, QPCTL, KRT33B, CELA3B, NVL, AFF3, TNFSF4, AP4E1, PACC1, CHRNA10, TAS2R1,
OR2H2, PKIA, ZNF675, MSH4, FGF3, RHAG, MAG, KNL1, HTR1A, CSH2, IGFBP3, ANKMY1, CROT, ATP8B2, CHRM5, ANKRD34C, MBNL3, TIPRL, NGB, GABRQ, PNMA3, NOX3, PSG7, CPQ, CEP15,
CCDC121, ZP2, PPIL6, KCNMB3, GNAT2, KHDRBS2, GPR3, SLC14A2, IL9, SCN11A, FCGR1A, KRT37, CDY1, PRR5, NDUFAF5, BMP2K, DGKG, ATP11B, CACNB1, CD48, SYN3, ABAT, FGF8, PSG3, POU3F4,
DKK4, PFKFB2, ZNF157, NUP133, MDM4, TRIM45, MMUT, CSRNP3, THPO, PEX5L, HRH3, IFNB1, GRM3, BEST2, AP3M2, PPEF2, DGKE, IRGC, SUPT3H, OR12D3, ASB4, SULT4A1, KLHL1, GNRHR, MLLT3,
RFX3, CAPN11, RADX, INSL5, GRIK4, KIAA0408, CTNNA2, LTK, SOX12, TEX15, TIMM8A, CAMK2A, OR1E1, PSG4, PGK2, MTM1, SERPINA7, TMEM35B, LYRM9, NR6A1, FCF1, TIMM50, BBS9, FOXN1, PREX2,
FGF4, CRYBA4, BET1, ZNF34, CYP26A1, SYT5, USP20, TRIM52, ZFP69B, TEP1, TRPC6, ZNF586, PCDHA6, PDE5A, OLFM4, COLEC10, KRT35, CHST12, HRH4, GABRA5, POLI, TNP2, EPB41, GNG10, PTGER4,
JPH3, SPICE1, MAGEB3, PLA2G7, ZIC4, AMBP, BTNL2, ALMS1, B3GALT5, CNNM4, GPR19, CARD9, CLCN1, ADH1A, CDKN2B, POU6F2, INHBE, SNTG2, GUCY2F, GNAT3, TRPC3, PPP1R12B, RCVRN, H2BC3, P2RX1,
FAM90A1, GABRA1, GCM2, CA4, ZNF559-ZNF177, FSTL4, SCRT1, HOXC11, NYX, SYN2, LIN28A, RPAP2, PRAMEF12, FAM246A, SEMG2, SUV39H2, COL13A1, HTR4, PRKCE, BARX1, KCNG1, HCN4, ZNF254, NPBWR2, PAGE4,
KRT86, CACNG1, MRPS10, PMAIP1, KCNIP2, GSTT4, LRRC8B, PDHA2, EXD3, RAB36, PDE4A, ZNF267, C5AR2, VPS13B, ZNF214, PCLO, KALRN, HLA-DMA, GRM7, NCR3, ROBO1, B3GALT1, TBX10, FRRS1L, ZNF493,
TAB1, SMIM41, ALG13, OR10H3, CCDC33, CNTN5, KSR1, PPP4R3B, CRB1, CD22, INHA, PAH, COL3A1, ZNF362, SSTR1, ADAMTS20, PCDHB8, OPRL1, FAM204A, PEG3, VHL, ABCC9, DGKH, SCN2A, FSCN3,
ADAM21, ENTREP2, DNAI4, TLL2, SIGLEC7, KLHDC3, FRMPD4, MCHR1, ITGB1BP2, PTPRN, AMOT, CLEC4E, SPARCL1, LECT2, SULF1, PCDHB1, TXK, PBOV1, ST8SIA3, ITGA8, BCL9, ZNF334, PPP1R2C, TRPC7, NPAS1,
OR10J1, CDK5R2, TRAF6, SEMA3D, SLC28A3, CACNG2, NEU3, DAZL, SEMA6B, GNAT1, IL25, APOH, OR10H2, LOC102724652, SSX4B, IL6, EVPL, NUAK1, FAM153A, ST8SIA5, SLC27A6, GML, SPRYD7, OR11A1, MEAF6,
ITIH2, CDH11, OTUD7B, SLC8A1, ERMAP, SP4, MXRA5, OR7A5, CCDC28A, ACTL8, GABBR1, TAS2R16, PTK7, FGL1, CDC14A, SCAI, PHF3, CKMT2, ELOA2, CLDN11, MSRA, ITIH4, DIAPH3, NHERF2, SLN,
MARK1, GPR183, ACTN3, SEPTIN5, EPHX3, ADAMTS7, ACTN2, KRTAP5-3, HOXA3, CTRL, CRHR2, FBXO41, CDC42BPA, PTGIR, STK38L, LYZL6, ITGB7, ZSCAN18, CYP17A1, GAD2, BTBD8, SLAMF7, SSX5, TNF, KRTAP2-3,
GPR85, EPHA3, TMC7, OR2J2, ABHD6, MAGEB4, BCOR, OR7C2, SEMG1, DOCK10, HNRNPCL1, MATN1, SARDH, ABCD2, PRDM5, WNT8B, KRT23, FGF7, BSN, CCDC57, NTF3, NPY4R2, LOC124903372, ELK4, PSG2

Decreased expression (1000):
DDIT4 PLOD3 MRPS2 MT2A ATP6V0B UQCR10 SDHB ANXA2 PFN1 HSD17B10 PLK1 RPS6KA1 CCT5 TNIP1 MSN ABCF3 SLC25A46 AKT1 POLR2I COG2 TUBA4A RNF167 KRT14 HSPB1 PUF60
MRPS16 GFUS STUB1 OXA1L LOC112694756 NFKBIA TKT TFDP1 SEC61A1 CDC25B CSK RPN1 ADGRE5 MRPL12 ETFB HSPD1 MAPKAPK3 MVP PGAM4 CD81 PRMT5 FABP5 TUFM PARP2 CDK4
KIF2C EXOSC4 VAT1 FPGS ATP5F1A SORBS3 SH3D19 ARFIP2 INTS3 TEX10 ATP5F1B TGFBR2 CTTN NDUFS8 NR2F6 SLC35F2 CDCA4 PARP1 ILK RBM42 CARMIL1 PSMD2 DUS1L PAFAH1B3 CDC20
NUDC UQCRC1 HNRNPAB LAGE3 IMP4 TRIM28 MT1X MGAT4B ENDOG MZT2B CCT7 NME2 CBR3 EIF4G1 COX6B1 PNKP COX5A GNAI2 MICALL1 TUBB6 PSMD8 CNDP2 MAPK3 USF2 ATP5MC3
TUBB4B CCT3 ARL6IP4 MRPS7 GYS1 GSTP1 CCNI DDB2 ZYX LDHA NHP2 GPS1 AP2M1 ARPC5L HARS1 COX7C NIPSNAP1 SPAG7 NDUFB11 PSME2 CIAPIN1 TMSB10 SNX17 IARS2 AFG3L2
PPP1R14B LAMTOR2 PCBP1 C1QBP ACOT7 MZT2A TDP1 HSPE1 SLC25A5 YIF1A IRX5 PLCB3 DYNLRB1 FSTL3 CIRBP ATOX1 RUVBL2 EMC6 CDPF1 TIMM13 AHSA1 RPP38 HSPA8 IGFBP2 NOLC1
CRK CENPX CLTB EIF2B5 EDF1 CAPNS1 RHOA LASP1 CLPP HRAS ATP5F1D SLC22A5 NAP1L4 ATP5PD MPZL1 NECAB3 ANP32B POTEF ENO1 RNF220 CEBPA CARM1 KLC1 HGS TRPC4AP
TECR MRPL23 DCTN4 PITPNM1 STX10 FADD UQCRFS1 APEH JPT1 ECH1 MGLL COX8A TAC4 NDUFV2 ITPRID2 NDUFA1 SLIRP RPL36 RPL36AL RPL18A CNBP GIPC1 TSPO DTD1 SRMS
ERCC1 GMPPB PER1 NAA10 COX17 TBC1D16 PPP6R1 TSPAN3 PIP4K2B ACY1 EMC8 LAMC2 ANO10 IRAK1 COL17A1 WDR1 MKNK2 SF3B2 BRD7 BACE2 PRKCD DYNC1H1 NUP93 BLCAP GADD45GIP1
JTB COQ9 PTOV1 CTDSP1 MRPL24 TBC1D10B OXLD1 DHCR7 VPS4A BCKDK HNRNPM STAP2 CNN2 UCKL1 FHL2 AXIN1 ARMC6 CCDC51 ENTREP3 PSMB4 NUP85 SCARB1 GATD3 TFG TBCB
ANKLE2 RBM10 EIF4EBP1 DCTD ORMDL2 PRKAG1 SRSF2 TBP AP2S1 POLDIP2 SEMA3B MAP3K6 CTDNEP1 TMED10 SH3BGRL3 NDUFV1 UBE2S F8A2 MST1R ACTN1 TLE3 CLUH DNAJB1 VCP TWF2
ACTN4 PIK3R4 S100A9 AATF SSRP1 PPFIA1 NPLOC4 PRMT1 TMEM147 SLC25A11 OAZ1 COG4 ATP5MC1 FLOT2 GNG5 DNPH1 CALR NDUFB1 RPL39 OXCT1 IFRD2 TRIM32 ACOD1 RPL27A RPL30
XPO6 FKBP5 PPP1CA SIRT7 WASF2 ATP5PF PEBP1 MMS19 UBE2M TIMM10B PSMD9 PSMB7 NDUFS6 HSPBP1 ATP13A1 AMDHD2 UNC119 NME1 SQOR UBC SCAMP2 PSMB6 WDR83OS TMSB4X ACTG1
TCN1 HACD2 PFKP INF2 NPDC1 SAP30L POLR2H RPLP0 LRP10 GOLPH3 RUVBL1 RPS23 SLC41A3 CBR1 CORO1C TPX2 MAP7D1 EGLN2 PCBP4 PXMP2 SAV1 TXNL4A NCOA6 CCT4 TTPAL
TUBG1 ALDOC BAG3 NELFB QDPR JADE2 UBA1 MCL1 SAC3D1 MYDGF SLC6A15 PDCD6 SEMA4D PSMG1 PES1 TACC3 ZFYVE21 UBE3C VPS28 ZWILCH ELL2 EXOC5 EIF3K FOXD1 FAM50A
ARPC1B NDUFC1 BOLA2B MFN1 BIRC5 LIMA1 PDCD5 SRPRB APEX1 SNF8 GNB2 BLMH GRHPR PIGT DDX39A R3HCC1 PITPNA CALU RNF4 MUS81 SLC25A3 CD151 STOML2 SNX24 ZDHHC24
GOLGA3 RPS15A SMARCD2 NCBP2 LAMB3 ALDH3B1 DOLK GGNBP2 MACIR RAB5IF NME4 RPS26 SRSF9 CARS2 POGK MTA1 ELAVL1 DARS2 HNRNPUL1 CIAO2B DHX30 TMBIM6 FARSA B4GAT1 HPS6
RPS2 RALGDS POLD4 LRIG1 SNRPF PRDX1 DPM2 DIAPH1 NDUFS7 ZPR1 DYNLL1 RPL41 PMPCA RABAC1 AUP1 RPS10 VPS37B SF3A1 CDK2AP2 RUSC1 RBM14-RBM4 ATP1B3 EIF5 MAPKAP1 SPCS1
ADGRA3 IFITM3 DHX15 ATP5PO RPL8 KDELR1 SFXN3 EIF4H GMDS TRAP1 UQCRQ RAB13 CNOT9 MAT2A SET MYBBP1A SSBP1 RPL23A S100A10 CUEDC2 ARIH2 RRM1 NDUFB4 PRAF2 DCPS
DGAT1 ACLY RPS12 GRPEL1 IMPDH2 HEATR1 PAGR1 MKRN2 BAD CTPS1 RPLP1 DTYMK SDHAF1 JADE1 ATP6AP1 RNASEH2A TPM4 H1-10 CWC25 CLPB RAN RFXANK SIGMAR1 PARL TMEM115
PCDHB16 RPS18 TSPAN4 MALT1 SNX11 CIB1 RSAD1 SCYL3 ZC3H7A SAE1 LSM3 ALG3 AAR2 TTC1 FXYD5 AURKAIP1 ERCC2 PSMB1 NMD3 RPL12 MTPAP MOGAT1 TAGLN2 PABPC1 BAG1
MID1IP1 EIF3B SCRIB SF3B1 FURIN SLC17A9 PITRM1 MRFAP1L1 RHOG PGM1 TMEM160 ETHE1 FAM174C CABIN1 RPL32 TPT1 PPP2R2A ARHGDIA TBCA EVL ESRRA ATP6V1F TSC22D4 MRPL30 GNAS
DAG1 MDH1 FTSJ1 TMEM208 RPS3A HNRNPA2B1 ATF6 NFKB1 TGFBI NOP16 TOMM40 MRPL3 RAD51C ZNF747 RPS13 ANKFY1 SFXN1 PGK1 GPAA1 SLC39A6 ALDH18A1 DCBLD2 GLRX5 CLTA MAN2B1
PWP2 SIAH2 TOMM34 OSGEPL1 TEX264 PCGF2 GRINA PTBP1 RAB5A COQ3 YBX1 MRPL18 ZMYND11 SHMT1 MAP2K2 EMD PCDHB11 RPS17 EIF4A3 CHL1 FGFBP1 ATP5IF1 MRPL4 ATP6V0C B2M
NAPG HSP90AA1 PSME1 IDE ATP5ME BZW1 EEF1A1 CAP1 PRPF8 MTX1 APPL2 HNRNPK CDR2L NEDD8 COA4 RPS15 ZNF629 HACD3 FLNA IST1 PSMD6 EIF6 PNPLA6 SZRD1 FLVCR2
RBM23 DCTN3 NOP56 SEL1L3 PFDN1 SMG5 INPPL1 POLA2 PSMA7 CLIP2 BCKDHA LARP1 STOM GUK1 WDR82 MAP3K2 GOT2 FASTKD5 RPS19 GTPBP6 HNRNPF ARL10 MT1H S100A13 RPS4X
GPX4 SCAP STEAP1B MPV17L-BMERB1 RANGAP1 CERS2 NDUFS2 NDUFAF3 ASAP1 RNASE7 H3-3A DDB1 RPL13A CLINT1 LOC102724594 SUPT16H COLGALT1 TCTN2 EIF4EBP3 RIPOR1 SCD EIF3G URM1 FAM3A FHOD1
SYNE2 CS SSNA1 ATF4 EGR1 MRPL34 LSM4 CARHSP1 TENT5A CDA PSMC4 CRTAP ZNF672 RAB1B SSR2 TATDN2 SH3BP1 NNT IARS1 ALDH1A3 LRRC59 YIPF5 DCLRE1A SDR39U1 GNB5
ANAPC15 P4HB SCAF8 EIF4B EPB41L4B CST3 FSCN1 TNFRSF10B HADHA HINT1 SLC43A3 UBE2NL SERPINB8 ANXA3 S100A11 XYLT2 COMMD1 HYAL2 PFDN2 CLASRP PPP2R1A SPDL1 RPS9 NDUFA3 ARPC4-TTLL3
SERPINE1 MCUR1 RPL19 FAAP100 TPGS1 RCC1 ACTR1A DDRGK1 MYBL2 ADAR ZNF428 IMPDH1 VAPA SYBU YTHDF2 RTRAF SMARCB1 NCOA3 TRIP6 NDUFB7 TUBGCP4 CDIPT NISCH CDK2 RPS24
GRB14 OSBPL1A SUSD6 CENPA TUBB2A DCTN5 PDCD6IP CASP3 RPL26L1 SLC39A4 ARPC1A PSMB5 NOC4L ARF1 RPA3 LPCAT1 LPL MRPL42 REEP5 GMPPA PPP6C SYNGR2 FIBP PURA COX5B
EPRS1 DCXR CGGBP1 TUBA1B CD320 TRAF4 TMEM11 PLIN3 ASF1B HIGD1A CDC123 DMAC2 NPM1 NDC1 CD99 TM9SF1 RPS6KB2 PDHA1 GMIP MPDU1 FAU PALB2 NSA2 BRMS1L TBC1D9B
GNB1 RRS1 UQCRH LTBR ASB13 PITPNB AVPI1 RIC8A PTMA LRPAP1 KIF5B CLOCK NDUFA8 RNF187 SLC9D1 MGST3 CA2 RPL35 CCND3 GRAMD2B SELENOT CKAP5 AREL1 AP1B1 NDUFA7
PPP2CA ZNF7 FKBP14 UBE2A PORCN NSMF NHERF1 TSPAN1 MAPKAPK2 LSG1 SMTN STARD7 CMTM6 PMVK ATP5F1E MAEA SCARA3 VDAC2 EIF2B2 DLGAP3 SMPD4 RPL7A F3 DCUN1D1 DDX54
SENP2 KCNN4 AK8 PNPO SERPINB6 MRPL58 ATP13A2 MAGED2 LGALS3BP MTDH SDHC SEC61B GABARAP RPL7 EIF2B4 RPS11 DCTPP1 ARF5 RPL9 PSMA6 TNFRSF1B MRPL16 G3BP1 TBC1D5 RPS27A
GNPDA1 PRRC2A CLIC4 PCBD1 RPL21 AHNAK2 RALB CHMP7 TPRA1 MRPS35 RAC2 ENG HOXC6 ST20-MTHFS SPG21 COASY CHCHD2 RBM39 CLNS1A PTDSS2 IDH3G S100A2 CBFB PTGES PPRC1
ING1 RBFA NGRN RCOR1 MGMT ERO1A NDUFB2 PVR BABAM1 PLEC ADIPOR2 ALG5 NDUFS5 PPP1R26 TMX2 PROCR NOL9 CCNG1 TUBGCP2 ATF5 CSF1R PHB2 CLN6 NPR2 XPO1
ASB6 ZNRD2 AKAP8 UBB EIF3CL RPS27 TBC1D2 ZNF207 CD59 DVL1 SNRPC CHURC1-FNTB PHC2 TRAK1 LDLRAP1 CLTC SORL1 TCOF1 CDCA3 RABGGTA DHCR24 RPS27L CDKN3 LCMT2 SERP1
TMEM9B ITPA PTBP3 ARAP2 SMARCA4 REEP4 ERAL1 SYMPK CAPRIN1 FAM53C VAPB NAPSA BATF HTRA2 CAB39 RAB22A PIGP IKBKG SLC26A2 CLDN15 CDK6 NAB1 POLR2E ATP1A4 SNRPA
PSMD14 SEC16A SLC52A2 RPL37 LAMC1 GAA MRPS34 TTC31 DHPS IP6K2 TRIP10 FOXC1 COX6A1 METTL17 TUSC2 GET3 PLP1 RAP1GDS1 POLR2L ADD1 COX4I1 IER3 BUD23 SEC11A XRCC5
